Mapping Allelome Tissue-Specific Allelic GSE75957 41
Mus musculus, Enrichr library RNAseq Automatic GEO Signatures Mouse

Study: GSE75957
Set type: genes differentially expressed between conditions of a GEO RNA-seq study

Up-regulated or higher (250):
Lrp11, Unc13a, Agtpbp1, Nr1d2, Nsf, Prnp, Ptprs, AC149090.1, Serinc1, Serpini1, Mindy2, Calm1, Gramd1b, Tmod2, Ppp3ca, Itpr1, Tspyl4, Sparcl1, Snn, Rgs4, Kif5a, Spire1, Gnao1, Ppm1k, Prkca,
Prkacb, Ttc3, Tcf4, R3hdm1, Ptprd, Tcaf1, Gm42669, Gls, Adarb1, Akap11, Kcnb1, Pex5l, Wdr7, Bicd1, Mbp, Celf2, Reep1, Dennd5b, Rora, Asrgl1, Tmx4, Ogfrl1, Sorbs2, Syt11, Plcxd2,
Stxbp1, Kif1b, Ryr2, Ncapd2, Cacna1e, Sptb, Nsg1, Kifc2, Nebl, Olfm1, Lynx1, Nrcam, Nfib, Strbp, Dnm1, Gphn, Sort1, Hivep2, Gm14391, Zbtb20, Pdp1, Cyfip2, Myo9a, Apoe, Ralgapa1,
Hspa4l, Sirpa, GM21897, Slc2a13, Pak1, Gm37515, Dpysl2, Cask, Enpp5, Gpm6b, Ncald, Slc8a1, Reln, Sorl1, Ccdc88a, Smim13, Nmnat2, Gm21769, Gucy1b1, Gm42927, Dnm3, Gprasp1, Adgrl3, Ssbp2, Tln2,
Ank3, Fry, Mtrnr2l7, Cacna2d1, Synj1, Chn1, Epha4, Kif21a, Tppp, Camk2n1, Dpp10, Neto2, Snhg11, Bend6, Kif5c, Pde4d, Rab6b, Glul, Cadm1, Atp1b1, Mdh1, Ttll7, Clstn1, Osbpl1a, Eno2,
Schip1, Spred1, Aldoc, Akt3, Pfn2, Ndrg3, Ptk2b, Ptpn4, Abi2, Nbea, Chn2, Plp1, Arhgap35, Atp2a2, Cx3cl1, Camkk2, Prkar1b, Adam22, Akap6, Atp8a1, Sv2b, Mef2c, Slc1a3, Fat2, Kif3c,
Gnal, Ckb, Nptxr, Atxn1, Hycc2, Lrrc49, Gad1, Dlgap1, Psd3, Pi4ka, Cacnb4, Scoc, Ntrk2, Scd2, Arnt2, mt-Atp8, Large1, Prepl, Slc1a2, Camk2g, Ppm1l, Cpe, Camk2b, Ank2, Cplx2,
Adcy1, Tef, Rasgrp1, Dmd, Clu, Dmxl2, Mturn, Gprasp2, Nsmf, Gas7, Thra, Rabgap1l, Btbd8, Ids, Gabbr1, Scrn1, Reps2, Nrip3, Ttbk2, Stmn2, Impact, Calm3, Syne1, Add2, Pgm2l1,
Trim37, Cbln3, Mbnl1, Dennd11, Rab6a, Dock10, Ckmt1, Plekhb2, Arhgap32, Slc6a17, Nf1, Sptbn2, Adora1, Napb, Ppp1r9a, Vamp1, Zeb2, Aak1, Cdh2, Tspan2, Clasp2, Dclk1, Tspan7, Trim2, Kifap3,
Micu3, Ahi1, Abat, Gria4, Map1b, Plcb1, Sacs, Map2, Zfyve9, Pkia, Gm17132, Adam23, Robo2, Kalrn, Spock1, Myo5a, Cyria, Trank1, Gnai1, Aplp1, Kcna2, Tnik, Rapgef4, Scn8a, Tmcc2

Down-regulated or lower (250):
Ctnnb1, Anxa2, Wwc2, Rlim, Clint1, Hmgn2, Slc4a2, Rad23b, Plekha7, Rpl3, Dsg2, Tmed2, Slc13a4, Cd164, Stard8, Ripor1, Ahnak, Slc7a5, Grb10, Aamp, Pttg1ip, Plekhh1, Rpl10, Slc7a1, Baz2a,
Mtmr4, Limd1, Tpm4, Gng12, Ctnna1, Epas1, Cd151, Cald1, Tln1, Adgrf5, Slc2a1, Rflnb, Anxa4, Mob1a, Pkn2, Lzts2, Amot, Rbms1, Septin2, Nabp1, Tns1, Ankrd13a, Rps19, Slc40a1, Morf4l2,
Fermt2, Arhgef5, Ptbp3, N4bp2, Yap1, Las1l, Plagl1, Fbxl19, Lamc1, Ptma, Arhgef1, Ca4, Eif3a, Jade1, Afap1, Pabpc1, Myadm, Hsd17b4, Lepr, Gm8730, Hspg2, Zim1, Erlin2, Zfp655, Dlg5,
Vat1, Maged1, Jade3, Flnb, Atp11a, Pfn1, Ywhae, Fn1, Col4a2, Rxra, Septin9, Inf2, Cul7, Snx9, Rpl4, Ftl1, Niban2, Eif1a, Peg10, Bcar3, Odc1, Hnrnph1, Igf2r, Rap2c, Ctsa,
Brd3, Cnn3, Sparc, Trip12, Pcbp1, Poldip3, Sfmbt2, Ddb1, Mvp, Khnyn, Hnrnpf, Ube2z, Arhgap29, Cmtm4, Rnf44, Myo1c, Maged2, Kmt5a, Rnd2, Sdc1, Ezr, Lamb1, Natd1, Vasp, Igf2,
Arhgap31, Actn4, Ctr9, Arhgdia, Ctsd, Laptm4a, Dnm2, Dlk1, Cdh5, Ldha, Glmp, Itgb1, Mlec, Gm11410, Hbb-bs, P4hb, Fam120a, Akt1, Lima1, Slc39a14, Rhoa, Pakap, Ets2, Phf8, Ubb,
Adcy7, Calu, Tpcn1, Entpd1, Helz, Lgals1, Lamb2, Cul4b, Crip2, Ptbp1, Hmgn1, Gnai2, Eif4g1, Eps8l2, Tbrg1, Slc38a1, Myo1b, Hdlbp, Rps20, Surf4, Pxn, Stt3a, Ddr1, Iqgap1, Bcap31,
Rdx, Rad21, Gm8797, Tmem123, Por, Actg1, Podxl, Epn3, Wwtr1, Lasp1, Pex5, Rack1, Gm2a, Arpc2, Slc3a2, Kank1, Parp4, Bsg, Cd9, C2cd2, Mbnl3, Rybp, Ftl1-ps1, Hnrnpa2b1, Hbb-bt,
Gnai3, Bbx, 2900026A02Rik, Vcl, Klhl13, Creb3, Tns3, Tmod3, Afap1l2, Tfrc, Tgfbr3, Furin, Rapgef1, Tacc2, Ndrg1, Arhgef6, Acadm, Marcksl1, Slc35f5, Rrbp1, Mest, Myh9, Rbbp7, Tgm2, Rplp0,
Tdrp, Nid1, Klf6, Arhgap10, Ehd1, Clip2, Anxa5, Arf2, Sin3b, Map4k4, Uaca, Nucleolin, Alpl, Obsl1, Peg3, Aco1, Cyb5r3, Slc38a4, Rnf4, Fkbp9, Atxn10, Uba6, Zbtb10, Col4a1, Slc16a1
